# Lead (II) Acetate-200 mg/kg in Saline-Rat-Kidney-0.25d

Organism: Rattus norvegicus
Source: Enrichr library DrugMatrix
Set type: genes differentially expressed in rat or human cells and tissues after a compound
Resource: https://ntp.niehs.nih.gov/drugmatrix/

Up-regulated or higher (297):
Pcbp4, Uqcrh, Cdh1, Cryz, Luc7l2, Fbxo9, RGD1565157, Popdc2, Fam98c, Emc3, Smim26, Rida, Ifrd1, Rps20, Brk1, Rpl13a, Lyz2, Acat1, As3mt, Mef2a, G0s2, Mrpl41, Irf2bpl, Sod1, Tceal9,
Ndufs6, Smpdl3a, Gsta3, Hnrnpk, Atp1b1, Psma2, Psmb4, Zfand6, Pc, G6pd, Immt, Mrps28, G3bp2, Farsb, Grpel1, Gdi2, Apoo, Eif2s1, Tm9sf2, Ephx2, Col4a5, Nudt4, Selenoh, Llph-ps1, Uba3,
Dars1, Clta, Mtus1, Sctr, Emc2, Cdk1, Mdh2, Atp5mf, Lactb2, Ciao2a, Fam111a, Hmbs, Vps51, Hmox1, Zc3h15-ps3, Fbxo22, L3hypdh, Ybx1, Mrps25, Lrpap1, Dcn, Mgp, Ikzf5, Tsc22d3, Dusp11,
Nqo1, Cltc, Rbp1, Apoa1, Btf3, Rpsa, Defb1, Rbm3, Nipsnap1, Pcbp1, Pdcd2, Lrrc42, Ugt2b15, Itpa, Ddx27, Pfdn5, Arl6ip5, Cstb, Calml4, Chchd3, Pabir1, Hdac6, Mrps35, Ppp1ca, Ttc7b,
Rps7-ps20, Hao2, Etfb, Pth2r, Rmdn1, Syvn1, Ndufv2, Mif, Hsd17b10, Itm2c, Atp5f1a, Cdc50a, Snx2, Enpep, Ltap1, Swi5, Snrnp27, Krcc1, Hibch, Ewsr1, Hif1a, Wls, Rbbp7, Gbe1, Glrx3,
Ankrd13c, Rps5, Psenen, Fth1, Vdac3, Hdip1, Tarbp2, Amfr, Rab5if, Rps3a, Nme2, Ltv1, Rfk, Gpc4, Ndufa3, Timm10, Aadat, Gchfr, Eif2s2, Gnpnat1, Atp6v0b, Clec4f, Sfr1, Ddit4l, Bbs2,
Tmed7, C1qbp, Ugp2, Hypk, Trappc2, Mat2b, Cxcl12, Ran, Kcna2, Mob4, Prph, Ivns1abp, Son, Ppp1cb, Gclc, Churc1, Atp1a3, Rps17, Ppp2cb, Gabarap, Lypla1, Ranbp9, Sorbs1, Tpt1, Tfam,
Tomm20, Lrpprc, Ppp1r36, Vegfa, Mtss1, Commd6, Slc30a5, Bach1, Etnk1, Rbis, Dpys, Atp6v0e2, Btf3l4, Stmn1, Slco1a8, Ndfip1, Tmem208, LOC690109, Gsr, Wfdc2, Sert1, Cox7b, Lyplal1, Rtcb, Tacr1,
Memo1, Tagln2, Slc30a9, Akr7a3, Mrpl53, Pdcd6ip, Zwint, Tnc, Tgoln2, Trpm7, Akap4, Akr1b15, Zfp638, Ncbp1, Atp5f1c, Sap18, Dusp7, Lamtor2, Eif5, Tprkb, Clpx, Tceal8, Pts, C1qc, Nifk,
Ndufs2, Lamb1, Chordc1, UGT1A6, Dnaja2, Bmi1, Ciao2b, Ywhae, Plrg1, Rps10, Nap1l1, Park7, Cd74, Anxa1, Gdf15, Timm8a1, Ibsp, Usp33, Uba2, Rps8, Ctsl, Eif4a1, Timm21, Hspa8, Umod,
Cmpk1, Nop10, Vps72, Psma5, Snrpb, Auh, Sult1c2a, RGD1563521, Id2, Aldh6a1, Cdv3l1, Selenof, Ubl3, Pon2, C5h1orf210, Dync1i2, Adhfe1, Chdh, Gstp1, Tfrc, Psma3l, Ppa1, Nfe2l2, Chd1l, Cct2,
Utp3, Pxmp2, Arf4, Sdhd, Chpt1, HIAT1, Cmbl, Zeb1, Septin2, Erap1, Psme1, Hmgb1, Glul, Atp5mc1, Ybx3, Kdelr2, Rpl32, Nptn, Zfp746, Cdkn1c, Txn1, Rpl35a

Down-regulated or lower (303):
Abhd14b, Acaa1b, Acadl, Acads, Acadvl, Acox1, Acss2, Acta2, Acy1, Acyp1, Adi1, Adora3, Agxt2, Ak3, Akr1a1, Alb, Amacr, Anapc5, Ankib1, Anxa5, Ap2m1, Apoe, Arl2bp, Atp1b3, Atp5f1d,
Atp5mc2, Atp5mc3, Atp5pb, Atp5po, Atp6v1c1, Atrnl1, Bag1, Bckdk, Bkgd, Bola1, Brd2, Bri3, Bsg, Btbd1, Btbd2, Btg2, C13h1orf115, C18h18orf32, Camk1, Camk2n1, Canx, Cbs, Cbx6, Ccdc47, Cd63,
Cdc42, Cdhr5, Ces1c, Cisd1, Cisd3, Clic4, Cltrn, Coa5, Col4a1, Comt, Copa, Copb2, Copg1, Cops6, Cotl1, Cox19, Cpd, Cpq, Crat, Crym, Ctdsp1, Cth, Ctsd, Cubn, Cuta,
Cux1-ps1, Cx3cl1, Cxxc5, Cyb5a, Cycs, Cyp2e1, Dao, Ddc, Degs1, Depp1, Dio1, Dmgdh, Dnpep, Dpp7, Dstn, Dusp3, Eci3, Eef2, Eif4g2, Entpd4, Epcam, Eps8l2, Espn, Ethe1, Fads1,
Fah, Fahd1, Fahd2a, Fbln5, Fbp1, Fbxw11, Fmo1, Fmo3, Fn3k, Fuom, Fxyd2, G6pc1, Gadd45a, Galnt11, Gamt, Gatm, Gc, Ggh, Gipc1, Glb1, Glmp, Glod5, Glyr1, Gnmt, Gpx3,
Grhpr, Grn, Gsta2, Gstt3, H1f0, Haao, Hadh, HIST1H4B, Hmga2, Hnmt, Hpn, Hsbp1, Hspe1, Iah1, Idh3g, Igfbp5, Ilk, Ip6k1, Isyna1, Jun, Kgd4, Khk, Kifc1, Pnp, Lamp1,
Lamtor1, Ldha, Ldhb, Lias, LOC103690178, Lrp2, Macrod1, Maf, Maf1, Man2c1, Med25, Mpc1, Mpp1, Mpst, Mrfap1, Mrpl28, Mrps23, Msrb1, Mtarc2, Mxd4, Myh9, Ndrg1, Ndufb10, Ndufb11, Ndufs7,
Nedd4, Nedd8, Nherf1, Nit1, Odc1, Osgin1, Oxa1l, P4hb, Pacsin2, Pah, Pbld1, Pccb, Pck1, Pdia3, Pdk2, Pdzk1ip1, Pecr, Perp, Pgap6, Pgk1, Pgrmc1, Phpt1, Pitpnb, Pkig, Plac8,
Plekhb2, Pnpla2, Pnrc1, Pold4, Polg2, Ppp1cc, Ppp2r1b, Prdx1, Prdx2, Prdx4, Prodh2, Psma1, Psma4, Psmb2, Psmb3, Psmg1, Psph, PTHR1, Pttg1ip, Pyroxd2, Rab11b, Rab17, Rab29, Rack1, Rbpms2,
Ren, RGD1561181, RGD1564906, Rnf10, Rnf5, Rnpep, Rpl10, Rpl10a, Rpl12, Rpl39, Rps15, Rps19, Rps6, Rraga, RT1-Da, Rtl8a, S100a16, Sccpdh, Scnm1, Sdhb, Selenop, Sephs1, Serf2, Serping1, Sf3b2,
Sft2d2, Sgta, Shmt2, Slc19a1, Slc22a1, Slc22a18, Slc22a2, Slc25a10, Slc25a3, Slc27a2, Slc29a3, Slc37a4, Slc3a1, Slc4a4, Smad5, Smim7, Smpd1, Snx3, Sparc, Spp1, Spp2, Srsf5, Suclg1, Taldo1, Tcea3,
Tff3, Tgm2, Thnsl2, Tmbim6, Tmem176a, Tmlhe, Tns1, Tpcn1, Tpm4, Tram1, Tst, Tuba1b, Txnip, Upb1, Uqcrc2, Use1, Usp3, Vkorc1, Vps25, Vps29, Washc3, Wbp2, Xpo7, Xylb, Ywhah,
Zfp354a, Zfp36l1, Zfyve21
